Organism: Homo sapiens
Source: Enrichr library LINCS L1000 Chem Pert
Set type: genes differentially expressed after treatment with a drug or compound
Resource: https://clue.io/

Up-regulated or higher (90):
AAK1, AASS, ABCC6, ABHD2, ADAR, ADCY9, ADH5, AFF1, AHCYL2, AK2, ALDH1A2, ALOX5AP, APMAP, APOE, APOOL, ARF6, ASIC2, ATP6V0E1, ATP6V1C1, BABAM2, BMAL1, C14orf93, C1QA, C6orf120, CALCRL,
CARMIL1, CCL18, CCL5, CCND2, CD40, CDC14B, CHKB, CLCA2, CLOCK, CLTA, COPS7B, COPS8, COX7A2, COX7B, CTTN, CYBB, CYLD, DCAF11, DNAJA2, DYNC1LI2, EHMT1, ELAVL4, ENPP1, ENSA, EP400,
EPS8L1, FAM53B, FUBP1, GFAP, H2BC8, HLA-DRA, IGHM, ISG20L2, ITGA7, KAT8, KCNK5, KDM4C, KNG1, KNOP1, LAMB4, LAMP2, MIA2, NAXD, NOP14-AS1, NOTCH1, NPHP4, NPRL3, NR2E3, NR4A3, ODR4,
OPTN, OR10J1, PMS2P1, PTK2B, RPS16, STUM, SYNE2, TBC1D1, TGM2, TM4SF1, TMEM230, WNT7A, WSB2, ZNF274, ZNF821

Down-regulated or lower (26):
ADCY2 ANKEF1 APOOL BCAT1 CALD1 CSPG4 CYP2A7 DDX19A DNAL4 DPP6 DYNLL1 EED EGR4 FKBP4 GOLGB1 GOLPH3L ICOS NIPSNAP2 NOSIP PCM1 RAB11B STAT3 TFDP1 VPS28 WASHC3
ZZEF1

Gene set: CPC013 MCF7 6H-BRD-K48950795-10.0
